# Perindopril (erbumine)_SNU-1

Organism: Homo sapiens
Source: Harmonizome dataset Tahoe Therapeutics Tahoe 100M Perturbation Atlas
Set type: drug perturbation
Association: gene-drug perturbation associations by differential expression of gene following drug perturbation
Measurement: gene expression by RNA-seq

Perindopril (erbumine) perturbation in SNU-1 cell line (Tahoe Therapeutics)

Increased expression (100):
NFAT5, ADAM10, FOXP1, VCL, RBMS3, CPED1, SOX6, NBEA, PKM, MINDY2, IMMP2L, EML4, PTPRG, BMP10, CAMKMT, PDE4B, INPP4B, TJP1, EZR, B3GALT1, GCNT1, CD47, SPATS2L, DPYD, ENO1,
PRELID2, SMYD3, ALDH3A2, EFNA5, ZMYND8, EIF4A2, TTC28, NF1, SBF2, SCD, DLG1, AGAP1, NPAS2, SMNDC1, FHIT, PTK2, ATM, BPTF, HNRNPU, MACROD2, P4HA1, TMSB4X, AHNAK, MBNL1, EXOC6B,
GLI3, PDE10A, TBC1D5, VPS13B, PPP3CA, SHC1, DUSP4, CCND1, APP, PGK1, HSPH1, DUSP6, EIF4G3, BNIP3L, PRUNE2, LOXL3, TCF12, MBD5, DYNC1H1, PRKDC, IQGAP1, EGLN1, EXOC4, LPP, PIWIL1,
ANKRD17, CUX1, APLP2, FER, TCF7L2, RBM26, TRIP12, IFI16, TSC22D1, FAM13A, SLC5A3, PARP14, DOCK1, PCCA, DARS1, ZNF609, ANKRD36, CYB5B, STAT1, ZBTB20, TMEM135, EIF2AK2, ASPH, FBXL17, TAOK1

Decreased expression (100):
GAPDH, HSPA5, RPS6, RPLP1, RPS19, RPS8, ANK2, GARS1, EIF1, RPLP2, TBL1XR1, RPL12, RPL34, CRIM1, RPS2, HSP90B1, TPT1, RPL35A, PTMA, SSBP2, RPL13A, RTN4, RPL23, RPL26, RPL11,
EIF2S2, ZNF644, RPS24, RPL7, EEF1G, LOC112694756, ACTG1, RPS23, GNAS, SLC7A11, RPL36, RPS12, SAMD4A, S100A10, RPL19, DIAPH3, RPL9, ERC2, TAX1BP1, RPL17-C18orf32, RPS21, IARS1, ZNF292, CLIP1, YBX1,
NT5C2, RPL18, PUM2, PLEKHB2, TNFRSF10B, RPL30, RPS25, RPS29, NCKAP1, WDR43, HMGB2, MARS1, MT2A, MEF2A, RPL27A, S100A9, ATP9B, RPL28, SLC7A1, KLF6, CARS1, TFG, RAB27B, GCLM, PDE4D,
LDHA, HMGA1, RPL8, MTHFD1L, RPS20, RPL38, RACK1, SLC9D1, RPS27, MAPK8, S100A6, NME2, RPL31, RAB3GAP1, NOP58, PNRC1, ROCK1, ATF4, TOP1, RRAS2, STK40, RPL4, PPP2R2A, ZBTB10, PABPN1
